Organism: Homo sapiens
Source: Harmonizome dataset CMAP Signatures of Differentially Expressed Genes for Small Molecules
Set type: small molecule perturbation
Association: gene-small molecule associations by differential expression of gene following small molecule perturbation
Measurement: gene expression by microarray

Increased expression (96):
ACAN, ACRV1, ACTA2, ADH1A, AGFG2, AGMAT, AKR1C4, ARHGEF15, ATP2B3, AURKA, BEND5, BEST2, C11orf16, CAMK4, CD22, CD24, CHGB, CHRNE, CHST8, CLCA1, CLIP4, CRISP2, CRYBG2, CYP3A43, CYP4F2,
CYP7B1, CYRIB, DNAI2, DSCAM, DUSP4, EYA3, FABP3, GEMIN7, GFER, GNA11, GPATCH4, GRIN1, GRM1, GVINP1, HFE, HIPK3, HOXA1, HOXC11, HTR1B, IFI6, IGFBP3, IGFBP5, IL19, IL4, IL7R,
JAG1, KPLCE, LMTK1, MAP4K1, MTMR8, MUC5B, NPR1, NQO1, NR5A1, NR6A1, NRAP, NRG1, ONECUT2, OSBPL10, PACS1, PAX8, PHF24, PLEKHS1, POU5F1B, PPP1R3A, PXDC1, RAP1GAP, REG1A, SAMD4A, SERHL2,
SLC22A7, SLC9A3, SPAG6, ST7L, STEAP4, TCP10L3, TEX41, THRB, TM4SF1, TMOD1, TNP2, TP53AIP1, TRIM3, TSKU, TSPAN9, TSPY1, TUBA4B, UNC119, VAV2, ZFHX3, ZNF518A

Decreased expression (97):
- YOD1 (YOD1 deubiquitinase)
- MAGEH1 (MAGE family member H1)
- FAM131A (family with sequence similarity 131 member A)
- CYP2R1 (cytochrome P450 family 2 subfamily R member 1)
- AOAH (acyloxyacyl hydrolase)
- PHACTR1 (phosphatase and actin regulator 1)
- TOLLIP (toll interacting protein)
- CAPN5 (calpain 5)
- TMEM242 (transmembrane protein 242)
- PMFBP1 (polyamine modulated factor 1 binding protein 1)
- HSPA1L (heat shock protein family A (Hsp70) member 1 like)
- CFAP69 (cilia and flagella associated protein 69)
- TRAPPC14 (trafficking protein particle complex subunit 14)
- BANK1 (B cell scaffold protein with ankyrin repeats 1)
- DZANK1 (double zinc ribbon and ankyrin repeat domains 1)
- ZNF675 (zinc finger protein 675)
- TMA16 (translation machinery associated 16 homolog)
- SLC35F6 (solute carrier family 35 member F6)
- NEK11 (NIMA related kinase 11)
- FGF23 (fibroblast growth factor 23)
- CHRNB1 (cholinergic receptor nicotinic beta 1 subunit)
- H3C8 (H3 clustered histone 8)
- ZBTB22 (zinc finger and BTB domain containing 22)
- AOPEP (aminopeptidase O (putative))
- KANSL1L (KAT8 regulatory NSL complex subunit 1 like)
- GPR85 (G protein-coupled receptor 85)
- UPP1 (uridine phosphorylase 1)
- BCAR3 (BCAR3 adaptor protein, NSP family member)
- SLC25A23 (solute carrier family 25 member 23)
- ABCC6 (ATP binding cassette subfamily C member 6)
- NME8 (NME/NM23 family member 8)
- PADI2 (peptidyl arginine deiminase 2)
- ZNF225 (zinc finger protein 225)
- COL19A1 (collagen type XIX alpha 1 chain)
- PLAT (plasminogen activator, tissue type)
- INCENP (inner centromere protein)
- WDR25 (WD repeat domain 25)
- IL4R (interleukin 4 receptor)
- CAMKMT (calmodulin-lysine N-methyltransferase)
- DNAH17 (dynein axonemal heavy chain 17)
- REC8 (REC8 meiotic cohesin complex component)
- PARP3 (poly(ADP-ribose) polymerase family member 3)
- B4GALT2 (beta-1,4-galactosyltransferase 2)
- CYP2W1 (cytochrome P450 family 2 subfamily W member 1)
- ARMCX4 (armadillo repeat containing X-linked 4)
- MUC2 (mucin 2, oligomeric mucus/gel-forming)
- RPL23AP32 (ribosomal protein L23a pseudogene 32)
- ELAVL3 (ELAV like RNA binding protein 3)
- NOD2 (nucleotide binding oligomerization domain containing 2)
- SLC2A9 (solute carrier family 2 member 9)
- PADI1 (peptidyl arginine deiminase 1)
- P2RY11 (purinergic receptor P2Y11)
- ZKSCAN8 (zinc finger with KRAB and SCAN domains 8)
- TTPAL (alpha tocopherol transfer protein like)
- THRAP3 (thyroid hormone receptor associated protein 3)
- NPFFR1 (neuropeptide FF receptor 1)
- RAB33A (RAB33A, member RAS oncogene family)
- H4C5 (H4 clustered histone 5)
- CDKL1 (cyclin dependent kinase like 1)
- ZNF286A (zinc finger protein 286A)
- ALDOAP2 (ALDOA pseudogene 2)
- IGFBP2 (insulin like growth factor binding protein 2)
- APOL6 (apolipoprotein L6)
- CDHR2 (cadherin related family member 2)
- FOXD1 (forkhead box D1)
- ZNF345 (zinc finger protein 345)
- GATA4 (GATA binding protein 4)
- PIP (prolactin induced protein)
- IBSP (integrin binding sialoprotein)
- PRICKLE3 (prickle planar cell polarity protein 3)
- TUBA3C (tubulin alpha 3c)
- TRPS1 (transcriptional repressor GATA binding 1)
- ZNF428 (zinc finger protein 428)
- TIAM2 (TIAM Rac1 associated GEF 2)
- TRAF2 (TNF receptor associated factor 2)
- PECR (peroxisomal trans-2-enoyl-CoA reductase)
- FBXL2 (F-box and leucine rich repeat protein 2)
- TAB1 (TGF-beta activated kinase 1 (MAP3K7) binding protein 1)
- WASF3 (WASP family member 3)
- FKBPL (FKBP prolyl isomerase like)
- TTLL1 (TTL family tubulin polyglutamylase complex subunit L1)
- CCDC198 (coiled-coil domain containing 198)
- NIPAL2 (NIPA like domain containing 2)
- SH2D4A (SH2 domain containing 4A)
- RAPGEFL1 (Rap guanine nucleotide exchange factor like 1)
- SERINC5 (serine incorporator 5)
- OXCT2 (3-oxoacid CoA-transferase 2)
- ARR3 (arrestin 3)
- RPL23AP53 (ribosomal protein L23a pseudogene 53)
- NOL10 (nucleolar protein 10)
- SLAMF7 (SLAM family member 7)
- ZBTB38 (zinc finger and BTB domain containing 38)
- STAB2 (stabilin 2)
- CFP (complement factor properdin)
- TONSL (tonsoku like, DNA repair protein)
- ZNF329 (zinc finger protein 329)
- POLL (DNA polymerase lambda)

Gene set: crotamiton-3050
